Gene set: CPC001 VCAP 6H-arecaidine propargyl ester tosylate-10.0
Species: Homo sapiens
Database: Enrichr library LINCS L1000 Chem Pert
Set type: genes differentially expressed after treatment with a drug or compound
Resource: https://clue.io/

Up-regulated or higher (6):
CLN8, ITGB3BP, HSPG2, TBC1D1, SPDL1, IGHM

Down-regulated or lower (7):
- ARSD (arylsulfatase D)
- ATP9A (ATPase phospholipid transporting 9A)
- DKFZP434A062 (uncharacterized LOC26102)
- GULP1 (GULP PTB domain containing engulfment adaptor 1)
- HLA-DRA (major histocompatibility complex, class II, DR alpha)
- PPP2R5D (protein phosphatase 2 regulatory subunit B'delta)
- PYGL (glycogen phosphorylase L)
